# POGLUT2

Organism: Homo sapiens
Source: Harmonizome dataset LINCS L1000 CMAP CRISPR Knockout Consensus Signatures
Set type: gene perturbation
Association: gene-gene associations by differential expression of gene A following perturbation of gene B
Measurement: gene expression by L1000 assay

protein O-glucosyltransferase 2 (NCBI Entrez Gene Database, 79070)

Increased expression (249):
SSBP2 TM4SF1 GBP1 DNAJA3 CXCL10 DAPK1 NEAT1 BST2 AKR1C3 DHRS2 RRAGA CXCL9 SAMSN1 PTGS2 H2AC6 KRT7 NPY1R SST PLAAT3 TNFSF4 KLK5 IFI44 PLXNC1 CXCL11 C1QB
CD163 MXRA5 WDR7 COL3A1 PLAAT4 LGALS3BP IFI16 CYTH1 KRT17 SELENOP H1-2 ANPEP TAX1BP3 IFI27 GBP2 SCG5 SERPINA1 IFIT1 CFI FN1 CLEC2B AMDHD2 DEPP1 HSPA1A BEX4
EGFL6 JCHAIN TFPI IFIT3 MAGEA3 STXBP2 KRT8 MLLT3 TCTA TYMP GLOD4 GAB2 C1QA LUM MAFB MRPS30 MVP LAMB3 TUBA4A LY96 LSM5 CMAHP MSN NID1 WARS1
KRT14 GJA1 PMP22 OGT ADAM10 MET PNMA2 ACSL4 F2RL1 MMP11 GCH1 CCL8 FKBP1A EMP1 RSAD2 IFI30 TOX CFB MBD2 POLG2 QPRT RBM34 SERPINB2 H2BC12 SNAI2
THBS2 LY6E RFTN1 GIMAP6 KRT19 FOLR1 TMEM70 SPTSSA APOL1 CASP10 AK4 ADM OXTR GADD45A GSTM3 WT1 JPT1 TNFSF10 STAP2 NNMT HSPA6 PDGFC IFITM1 ELK3 FTH1
SMAD7 NID2 HGF TNS3 ITM2A TNIP1 PPA1 KLF5 SERPINE2 LGALS13 HSPA13 CX3CR1 HK2 BAD LIMK2 IGLL1 IL13RA2 PLAT RPS6KA3 FCGR2A KRT5 ARPP19 ARHGDIB RTP4 NOAZFP
CCNG2 COL11A1 LAPTM4B ATF3 H2BC5 PRKCI DSP ARID4A SULT1A1 PRSS23 MS4A4A CLTB NPC1 LAMB1 TMEM230 PDXK SERPING1 MAST4 CD59 RBPMS MYC PFN2 PAK1 IFI6 MFAP5
MAGEA12 STAT1 CEL ITPR3 CYBRD1 BTG3 EGR1 C5orf22 HMGN3 PCSK2 IL32 TMEM176B PLXNA2 ASNS SAMD9 AGPS BTG2 RIPOR2 SLC20A1 LAMC1 AAMDC ATP6V1C1 CDKN1A VAMP2 IRF1
NSG1 CTSC ANTXR1 IFI44L HMOX1 RAB1A COL5A1 SLC39A4 LHFPL2 SLPI RHOBTB3 SRP54 MYT1L MAP3K7CL IGSF3 PAEP ITGA6 CCDC90B PSTPIP2 MN1 CACNA2D2 PAGE1 CHST15 SCN3A FLRT2
PMAIP1 TNFSF13 LAMP3 PDGFD FNDC3B DUSP5 DUSP7 MAGED2 YWHAH CASP8 ARHGEF3 VSIG4 MPZL2 EXOC7 ZBED2 ATP6V1H ARMCX3 SHQ1 CALR SPINK2 AGGF1 AKR1B1 LGALS4 MALL

Decreased expression (250):
NFATC3, AKAP8, TCN1, WASHC4, SYT1, SPRY2, SLC12A2, LTB, TARP, BCL11A, LITAF, SNCA, NTS, CXCL8, CSGALNACT1, BMP4, ELANE, TGM2, ACAT2, FXYD6, PLN, TNC, GAPDH, IKBKE, ASCL1,
CEACAM5, TFF1, RFC5, NEBL, SPOCK1, PTK2, SLC4A1, WSB2, FIS1, CFD, DHRS3, TFF3, BMP7, ARL4A, PDE4B, CYP2B6, DEGS1, FOXC1, MSMB, ZNF652, LTBP1, NR2F2, ARG1, LPP, ALDH5A1,
NDRG2, SLC5A6, COG7, CST7, IRF8, PTPRZ1, CHRDL1, PCDH9, FRZB, CEACAM6, CD1C, ATP8B1, RBPJ, STK39, ICA1, IPO13, NOTCH3, KLK6, AHSP, CSRP2, GALNS, DES, ZBTB20, FAXDC2, S100P,
DEFB4A, PCOLCE2, CXCL5, IRS2, BANK1, ALDH3A1, ATP5MC2, TBL1X, RNASE2, GRB14, HBD, GNAL, JAG1, TPPP3, PRPF4, IL27RA, MPO, R3HDM2, AZGP1, TUBB2A, RLIG1, NQO2, CYP2A6, CTSG, SPRR3,
NME4, ATP2C2, USP13, PIK3C2B, DHTKD1, NVL, TMC5, PTCH1, ABHD10, SCGB1A1, CEMIP, CASP2, SRSF6, GNG4, CD83, ALDH7A1, CXCL12, ESRP2, SLC6A8, TPM2, RPS17, LMOD1, CEBPA, HOXC10, PDZD8,
BPIFA1, PLEKHA1, GLB1L2, TCF7, IDH2, HAUS2, TMEM63A, APRT, SETD6, FHOD3, CTBP2, MID1, TP63, CYC1, ZNF721, SNCAIP, CPE, RGCC, NDUFS1, STATH, UBB, FA2H, ACTG2, ROBO1, TFR2,
SVIL, MYB, TESC, PARM1, SORBS1, PDHX, RPL10, HSPG2, CDC42SE1, HBB, APOD, CEP15, HLA-F-AS1, MCF2L, USP7, YBX3, MS4A3, EPB42, LXN, KRT2, NPIPB3, ZNF160, RBM26, CHMP4A, PIP,
CNN1, CARMIL1, DCXR, PCYOX1L, CYP4F3, GINS2, MYBPC1, NCAPD3, SPA17, ZNF84, CD1A, ID2, POLR2C, SUCLG2, CXCL1, P4HB, ACP3, SULT2B1, PYCARD, RNASET2, FZD5, SFXN1, MLPH, CYP1B1, GPM6A,
PRTN3, NR4A2, RPRD2, HNRNPA0, HAL, DLST, NUDT4, ATP5F1B, PAX5, NAP1L1, MAP7, COPS7A, BPHL, WIF1, SPINK5, MS4A1, HLA-DOB, PACSIN3, ALAS2, DIP2A, PTPN11, MOXD1, STAG3, S100A7, TYRP1,
ZDHHC17, UNC13B, CAMP, LRP4, PI3, RRM1, CLDN8, RNF125, FXYD1, GPER1, S100A6, SYNM, TMPO, GNE, OLFM1, COL4A5, CUX1, CKAP4, PRR11, PAH, NUCKS1, TSPO, IL20RA, CCNB2, OCA2

Link: https://ncbi.nlm.nih.gov/gene/79070
